# IFITM1

Organism: Homo sapiens
Source: Harmonizome dataset LINCS L1000 CMAP CRISPR Knockout Consensus Signatures
Set type: gene perturbation
Association: gene-gene associations by differential expression of gene A following perturbation of gene B
Measurement: gene expression by L1000 assay

interferon induced transmembrane protein 1.  (NCBI Entrez Gene Database, 8519)

Increased expression (250):
WDR7 ASS1 HSPA1A KRT14 HERPUD1 TMEM176B CXCL13 LAMB3 THBS2 TIMP3 SERPINB5 TNFRSF10B NDRG1 CDKN1A AKR1C2 C3 TSPAN7 RARRES1 MXRA5 VPS4B CHAC1 TNS3 MATN2 LUM DNAJC12
TCTA CCNA2 SLC75A1 XPO7 FN1 SYNE3 SLC20A1 CA12 NRCAM ZBED2 HMOX1 POU2AF1 KRT17 ADIRF AOPEP CMAHP TRIM29 TENT5A DSP KBTBD11 KLF6 TXLNA SLPI CDH1 LAMC2
AMOTL2 CCN2 IFI27 MTUS1 SPRED2 RNF128 ADCY9 OLFML2A GOLGA8A SLC38A1 RFTN1 AIM2 L1CAM PFKP SIK1 EGFL6 SAMD4A DTX4 NARS1 TIPARP EHD3 TMEM176A BIK OSBPL1A RELB
SNAI2 FOSB INHBA AKR1C1 TFPI2 WARS1 ABAT CHGB VEGFA PLAAT3 AKAP9 LIF TACSTD2 CREB3L2 KRT6A C1S INAVA RET SLC2A5 CXCL9 SEL1L3 HDAC9 EPB41L3 H2BC5 MT1X
DYNLL1 CD55 CEL DMTF1 JAG1 SNX7 KLK10 FLT3 TFF1 CALCA ELMO1 RRBP1 CRYAB PIEZO2 MBD2 AHNAK2 TUBB2B LGALS3BP SLC18A1 AKR1B1 INA SLC30A1 CAB39 MFSD1 MEX3C
MUC5B VAMP1 ADAMTS5 GALNT14 GAB2 CYB5R2 HBEGF IRS2 SMAD2 SMPDL3A LIMCH1 TRIO SLC39A6 ACKR3 SEMA5A GOLGA8H MYO1B KRT5 RTCA ASPN SCNN1A TGFA PKD1P1 HGF DST
TNIP1 SDC4 CXCL8 CTSL TAP1 LAMA3 SERPINB2 WASL FOXD1 HSPA6 ASPA LSM5 LRRC32 MPDZ ITIH5 GSTM2 DENND1B CX3CR1 EGR1 CTSA EMP1 CEMIP SELE RAB29 NEFM
JUP SULF1 EFNA1 RBM34 OGT MFGE8 MAST4 NMNAT2 TXNL1 ADCY1 KRT6B DDX3X BCAS1 MICAL1 CFB COL16A1 AKAP12 GNAS S100A14 ECM1 SS18L1 PLAU IGF2R SGCE SETBP1
VCAM1 SYT17 PAN2 CNOT4 EPHA2 ERMP1 MVP SWAP70 STC2 ANXA9 SFRP4 STS KHDRBS3 COL9A2 ADAM28 PIK3C2B PLK3 CXCR4 TTC39A HSPA2 FOXJ3 MSLN FERMT1 SCG5 EGR2
BPIFA1 PPP1R15A IGF1R ARHGEF7 GLA FCGBP OSBPL2 TUBB6 TRIM22 RASGRP3 HERC1 CD163 NID2 BAG3 TEX10 KLHL24 SATB2 OSBPL10 ITSN2 DCN XBP1 MAFB MCM2 POSTN LSM8

Decreased expression (249):
SSBP2, FGFR3, DLK1, FCN1, NRGN, MDK, CETN2, RNASE1, ENC1, PLBD1, ADAT1, CCL15, CDCA4, S100A12, AUTS2, CD48, CTSK, LYZ, APOA1, CPVL, IL7R, SIRT3, LTF, S100A9, APOA2,
CSGALNACT1, ASRGL1, NIPSNAP2, SELL, NUSAP1, DCXR, GJA1, IMPA2, EMP3, KIF20A, BIRC5, NME4, EFHC2, GLIPR1, CHKB, IFITM1, RBM3, APOB, RPA3, TMEM158, FIS1, SRC, HOXB2, GSTO1, DLGAP5,
POLE2, PPBP, SPA17, HMGB2, CRIP2, CD59, TMC5, CDC42, CRISP3, NIBAN1, CYBRD1, TMEM14B, GPC3, MAD2L1, AMD1, MANSC1, AQP9, HPF1, LAPTM4B, NPM3, NQO2, SLC6A8, NTS, DNTT, APOBEC3A,
GCA, C5AR1, TMEM106B, CLIC3, ECI2, UAP1, CASP10, STXBP2, AFP, PF4, ANXA3, ZFP36L1, LRIG1, SDC2, LRRC17, SLC25A14, IQGAP2, COPS4, GUCY1B1, ATP6V1D, RXYLT1, NEK2, TRMT5, SLC37A4, CDS1,
CADPS2, TGFB1, NREP, COL1A2, CDC20, COQ2, APOC3, GPM6A, DHCR7, LMNB1, FCER1A, ABCC4, OIP5, LGR5, PFDN5, COMMD10, HMBS, FZD5, IL18RAP, SELENOP, CAMP, FABP6, AK4, IFITM2, GMPR,
EIF5A, HMGCS1, FPR1, VTCN1, HP, ALDH2, MAT2B, MPP1, C1orf174, APOBEC3G, ENG, RPS5, FAM131A, HBB, GPR37, EPHA4, BBOF1, GNS, ID4, CD52, DAPK1, FABP7, CCNB2, PSRC1, ZNF652,
ACTL6A, RACGAP1, TLR1, RESF1, SH3BGRL, ORM1, CEACAM8, H1-10, DLX5, BCL11B, LAGE3, CNN3, FAM171A1, DMBT1, HMGN2, TMEM63A, MYBL1, TIMM22, NPY, ACAT2, ALDH1A2, PENK, SCGB1D2, CENPU, CCKBR,
PLSCR3, TPM4, RANBP1, PDP1, NUP37, ARG1, CKAP4, PSMC3, TOR3A, ADSL, CLEC7A, CDC42EP4, CLU, B3GNT1, SFRP1, FASN, EPHB4, TAGLN2, NFIC, BANF1, NMT2, ZBTB18, CLEC4A, EFNB2, SGMS1,
VBP1, TSPAN5, RPS4Y1, SSX2IP, RBX1, EIF2AK2, EXOSC9, TMSB15A, PRKAR2B, TDP1, SNCA, GINS2, DAZAP2, PRIM1, GNA11, PPP2R3C, CASP2, ZSCAN18, TMEM231, RFNG, TMEM38B, F2R, GPR65, CFAP45, SDHAF3,
NMU, FGR, NFE2, PGC, SCGB1A1, PIMREG, CDKN1B, CAPZA2, IDH2, MSMO1, MGAM, EFNA4, DCUN1D4, USP13, FZD1, SKIC8, RNASE6, GUK1, FST, EPAS1, NFATC3, GPR183, POGLUT1, SERPINE2

Link: https://ncbi.nlm.nih.gov/gene/8519
